Organism: Homo sapiens
Source: Harmonizome dataset CMAP Signatures of Differentially Expressed Genes for Small Molecules
Set type: small molecule perturbation
Association: gene-small molecule associations by differential expression of gene following small molecule perturbation
Measurement: gene expression by microarray

Increased expression (97):
AAGAB AIM2 ALOX15B AMACR ANK1 AP3B2 AQP1 AQP3 ARHGAP24 BHMT2 C11orf16 C1RL C8orf44 CCDC70 CCR4 CCZ1 CD1E CDC14B CDO1 CFDP1 CIB2 COL4A1 COL5A2 CRP CTNNA2
DGCR5 DTX2 EDN1 ENPP2 ERC1 EVA1B FAM110D FGF18 FGF6 FLJ11292 FYB1 GALR3 GAS2L1 GFER GNA15 GNAO1 GNRH2 GRIK1 GSK3A GUCY1A2 H2BC15 HNRNPD HOXB5 IFNA14 IL2RB
IL36G ITM2A JAM3 KCNK10 KIR2DL1 KIR2DS1 KMT2A LRRFIP1 LYZL6 MAP2K7 MCAM MCTP1 MED18 MTCL2 NDUFA2 OGA OPRPN OR7C1 PCDHB6 PDAP1 PDE4D PKNOX2 PLPBP PODNL1 POFUT1
PRB1 PSMB2 PTGDS RABGAP1 RHOH RUNDC3A RUNX1 SNRNP200 SUSD5 SYNJ2 TEK TMPRSS4 TNKS TRIM10 TRIM29 TSPOAP1 TTC9 TUBA4B VNN2 XRCC2 ZNF440 ZXDB

Decreased expression (99):
MINAR1 TNKS2 CPB2 ATG10 MYO1F PARG RTL10 GABRR2 OR2B6 TGFB1I1 SLC52A1 PLEKHM2 LSM14B HOXC5 KCNK2 KDM8 SPINK5 PLEKHO2 BAHCC1 RAI2 LRRC61 TRDMT1 KIF13A TMEM121 KCNQ3
ZNF444 MAST3 HOXB2 GAMT MDM4 GCNT1 PPP2R3B FLJ22184 IL1RAPL2 GMPR DENND2B GPRASP1 RHBG IFT70A PLA2G4C BHLHE41 ARRB1 RAD54L2 MAPK10 ACTL8 OCA2 ING4 RGS19 FBXO2 PARD6A
MMP3 PXN TRIM68 CD8A NME5 APLP1 MOB3B LZTR1 PSG4 CAMK1 NT5E ACKR5 CDK18 B4GALT2 GCNT2 SLC9A5 PCDHGB5 TRAF2 HCAR3 SCN1B SNAPC2 DNMT3A PLCD1 HDAC5 ITGA3
SCML2 SLC34A2 STARD3 LY6G6C UPP1 ABCA7 POPDC3 HMOX1 OVGP1 AP1S1 CTDP1 PCDHB13 GFI1 CLEC4E FAM76A TRPC5 KREMEN2 RNF208 P2RY4 ZNF701 CES3 FSCN3 RASL11B PER3

Gene set: cefadroxil-4161
